BC-30-IU38_1uM
Homo sapiens, Harmonizome dataset NIBR DRUG-seq U2OS MoA Box Gene Expression Profiles

Dose=1uM, N-(6-chloro-9h-pyrido[3,4-b]indol-8-yl)-3-pyridinecarboxamide, Apoptosis Inducers;IKK-2 (IKK-beta) Inhibitors targeting CHUK, IKBKG (Novartis, 9949093)

Link: https://pubchem.ncbi.nlm.nih.gov/compound/9949093
Set type: drug perturbation
Association: gene-drug perturbation associations by differential expression of gene following drug perturbation
Measurement: gene expression by RNA-seq

Increased expression (38):
- RPL18A (ribosomal protein L18a)
- LSM7 (LSM7 homolog, U6 small nuclear RNA and mRNA degradation associated)
- MVP (major vault protein)
- MYL2 (myosin light chain 2)
- C19orf33 (chromosome 19 open reading frame 33)
- TRAP1 (TNF receptor associated protein 1)
- TMEM160 (transmembrane protein 160)
- CRYAB (crystallin alpha B)
- RPS29 (ribosomal protein S29)
- UBC (ubiquitin C)
- VPS28 (VPS28 subunit of ESCRT-I)
- COX6B1 (cytochrome c oxidase subunit 6B1)
- KRT17 (keratin 17)
- FAU (FAU ubiquitin like and ribosomal protein S30 fusion)
- RPS9 (ribosomal protein S9)
- UQCRQ (ubiquinol-cytochrome c reductase complex III subunit VII)
- RPS15 (ribosomal protein S15)
- POLR2I (RNA polymerase II subunit I)
- POLR2L (RNA polymerase II, I and III subunit L)
- RPL28 (ribosomal protein L28)
- COX5B (cytochrome c oxidase subunit 5B)
- SSR4 (signal sequence receptor subunit 4)
- UQCR11 (ubiquinol-cytochrome c reductase, complex III subunit XI)
- TMEM256 (transmembrane protein 256)
- NDUFA11 (NADH:ubiquinone oxidoreductase subunit A11)
- RPL36 (ribosomal protein L36)
- KRT18 (keratin 18)
- LGALS1 (galectin 1)
- RPL31 (ribosomal protein L31)
- RPS17 (ribosomal protein S17)
- CISD3 (CDGSH iron sulfur domain 3)
- RPS5 (ribosomal protein S5)
- NDUFA3 (NADH:ubiquinone oxidoreductase subunit A3)
- RBX1 (ring-box 1)
- ROMO1 (reactive oxygen species modulator 1)
- TNNI3 (troponin I3, cardiac type)
- RPLP2 (ribosomal protein lateral stalk subunit P2)
- RPL35 (ribosomal protein L35)

Decreased expression (8):
- COL1A1 (collagen type I alpha 1 chain)
- CTNNA1 (catenin alpha 1)
- PDXDC1 (pyridoxal dependent decarboxylase domain containing 1)
- RAB7A (RAB7A, member RAS oncogene family)
- SPG7 (SPG7 matrix AAA peptidase subunit, paraplegin)
- HNRNPAB (heterogeneous nuclear ribonucleoprotein A/B)
- NR1D2 (nuclear receptor subfamily 1 group D member 2)
- ATP6V0C (ATPase H+ transporting V0 subunit c)
